AZD-8055_SW 900
Homo sapiens, Harmonizome dataset Tahoe Therapeutics Tahoe 100M Perturbation Atlas

AZD-8055 perturbation in SW 900 cell line (Tahoe Therapeutics)

Set type: drug perturbation
Association: gene-drug perturbation associations by differential expression of gene following drug perturbation
Measurement: gene expression by RNA-seq

Increased expression (100):
- HSP90B1 (heat shock protein 90 beta family member 1)
- SQSTM1 (sequestosome 1)
- HMGA2 (high mobility group AT-hook 2)
- ZSWIM6 (zinc finger SWIM-type containing 6)
- NRG1 (neuregulin 1)
- SLC5A3 (solute carrier family 5 member 3)
- ANKRD28 (ankyrin repeat domain 28)
- RAI14 (retinoic acid induced 14)
- FTH1 (ferritin heavy chain 1)
- STC2 (stanniocalcin 2)
- GBE1 (1,4-alpha-glucan branching enzyme 1)
- LIMCH1 (LIM and calponin homology domains 1)
- SEMA4A (semaphorin 4A)
- ATP2B1 (ATPase plasma membrane Ca2+ transporting 1)
- RFX2 (regulatory factor X2)
- EXT1 (exostosin glycosyltransferase 1)
- MRPS6 (mitochondrial ribosomal protein S6)
- EFNA5 (ephrin A5)
- SFTPA2 (surfactant protein A2)
- INTS6 (integrator complex subunit 6)
- ABL2 (ABL proto-oncogene 2, non-receptor tyrosine kinase)
- NFATC2 (nuclear factor of activated T cells 2)
- AEBP2 (AE binding protein 2)
- CAMK1D (calcium/calmodulin dependent protein kinase ID)
- GPC6 (glypican 6)
- PALLD (palladin, cytoskeletal associated protein)
- HERC4 (HECT and RLD domain containing E3 ubiquitin protein ligase 4)
- CDH11 (cadherin 11)
- CRIM1 (cysteine rich transmembrane BMP regulator 1)
- CADM1 (cell adhesion molecule 1)
- AKAP12 (A-kinase anchoring protein 12)
- RASAL2 (RAS protein activator like 2)
- AGPAT4 (1-acylglycerol-3-phosphate O-acyltransferase 4)
- FOSB (FosB proto-oncogene, AP-1 transcription factor subunit)
- CANX (calnexin)
- ERRFI1 (ERBB receptor feedback inhibitor 1)
- RND3 (Rho family GTPase 3)
- LHFPL2 (LHFPL tetraspan subfamily member 2)
- GOLGB1 (golgin B1)
- LOX (lysyl oxidase)
- PLIN2 (perilipin 2)
- MMP13 (matrix metallopeptidase 13)
- RABGEF1 (RAB guanine nucleotide exchange factor 1)
- HIVEP2 (HIVEP zinc finger 2)
- SLC35F3 (solute carrier family 35 member F3)
- DYRK3 (dual specificity tyrosine phosphorylation regulated kinase 3)
- LYST (lysosomal trafficking regulator)
- SOD2 (superoxide dismutase 2)
- FTL (ferritin light chain)
- AHRR (aryl hydrocarbon receptor repressor)
- RFX3 (regulatory factor X3)
- EMP1 (epithelial membrane protein 1)
- SIRT1 (sirtuin 1)
- MYOF (myoferlin)
- KCNMA1 (potassium calcium-activated channel subfamily M alpha 1)
- PPP1R15A (protein phosphatase 1 regulatory subunit 15A)
- FBN1 (fibrillin 1)
- ATF3 (activating transcription factor 3)
- TNS3 (tensin 3)
- SAMD4A (sterile alpha motif domain containing 4A)
- LRRC23 (leucine rich repeat containing 23)
- SLC25A37 (solute carrier family 25 member 37)
- TRIO (trio Rho guanine nucleotide exchange factor)
- FNIP1 (folliculin interacting protein 1)
- EGFR (epidermal growth factor receptor)
- SERPINE2 (serpin family E member 2)
- SHC3 (SHC adaptor protein 3)
- AHI1 (Abelson helper integration site 1)
- ZFP36L1 (ZFP36 like 1 zinc finger CCCH-type)
- MTSS1 (MTSS I-BAR domain containing 1)
- POU2F2 (POU class 2 homeobox 2)
- ZHX2 (zinc fingers and homeoboxes 2)
- HIPK2 (homeodomain interacting protein kinase 2)
- ATP1B1 (ATPase Na+/K+ transporting subunit beta 1)
- NDRG1 (N-myc downstream regulated 1)
- CUX1 (cut like homeobox 1)
- CTSB (cathepsin B)
- SLC2A3 (solute carrier family 2 member 3)
- CFB (complement factor B)
- FOS (Fos proto-oncogene, AP-1 transcription factor subunit)
- PLEKHA5 (pleckstrin homology domain containing A5)
- GFPT1 (glutamine--fructose-6-phosphate transaminase 1)
- ATF6 (activating transcription factor 6)
- GPR176 (G protein-coupled receptor 176)
- RANBP17 (RAN binding protein 17)
- GRB10 (growth factor receptor bound protein 10)
- CYP1B1 (cytochrome P450 family 1 subfamily B member 1)
- DSTN (destrin, actin depolymerizing factor)
- ZMIZ1 (zinc finger MIZ-type containing 1)
- VAC14 (VAC14 component of PIKFYVE complex)
- NTN4 (netrin 4)
- FAM107B (family with sequence similarity 107 member B)
- HLA-E (major histocompatibility complex, class I, E)
- MMAB (metabolism of cobalamin associated B)
- GFPT2 (glutamine--fructose-6-phosphate transaminase 2)
- ABR (ABR activator of RhoGEF and GTPase)
- LMNA (lamin A/C)
- MACF1 (microtubule actin crosslinking factor 1)
- RASEF (RAS and EF-hand domain containing)
- SOX4 (SRY-box transcription factor 4)

Decreased expression (100):
GAPDH, NAMPT, HIF1A, MT2A, ITGA2, CENPF, TMEM156, MAP4K4, GPCPD1, OGA, SMOX, PRRC2C, RNF145, NEK7, MKI67, RTN4, AHR, RBM39, PELO, PABPC1, RBPJ, EPS8, FNBP1, RBM25, TMSB10,
NUCKS1, S100A6, ZNF292, ETNK1, TOP2A, PTK2, ASPM, B4GALT5, ANLN, PTPN12, PTBP3, IFI27, SPRED2, XPO1, UGCG, OSMR, YWHAZ, ETV1, MCTP2, WAC, CD44, VCL, DUSP5, MIS18BP1, MYH9,
UBR5, ELL2, ZFAND3, EREG, SEPTIN7, TM9SF3, MAP1B, FN1, LUC7L3, UBE2K, PSMD14, PTMA, CTNND1, TXNIP, NRP1, KMT2E, NUP58, TFG, SPRED1, ACTR2, ACTR3, STAT1, ACSL3, ARPC2, MKLN1,
ITGB1, PKM, MAP3K2, SMYD3, HNRNPA2B1, TENT2, MNAT1, RICTOR, VIM, BIRC6, SRPK2, COG5, FBXL5, CAB39, NRIP1, ACTN4, ANKRD11, ITGB5, SMURF2, ZMYM2, DHX15, PNISR, TXNRD1, UBA6, RPS6
